# LJP006 SKBR3 3H-AZD-5438-0.37

Organism: Homo sapiens
Source: Enrichr library LINCS L1000 Chem Pert
Set type: genes differentially expressed after treatment with a drug or compound
Resource: https://clue.io/

Up-regulated or higher (43):
- AKAP8 (A-kinase anchoring protein 8)
- AQP3 (aquaporin 3 (Gill blood group))
- BHLHE40 (basic helix-loop-helix family member e40)
- CCL20 (C-C motif chemokine ligand 20)
- COL11A1 (collagen type XI alpha 1 chain)
- CXADR (CXADR cell adhesion molecule)
- CXCL8 (C-X-C motif chemokine ligand 8)
- CYB5A (cytochrome b5 type A)
- EDNRA (endothelin receptor type A)
- EDNRB (endothelin receptor type B)
- EMP3 (epithelial membrane protein 3 (MAM blood group))
- FABP7 (fatty acid binding protein 7)
- GATA2 (GATA binding protein 2)
- GPC4 (glypican 4)
- GPM6B (glycoprotein M6B)
- GSTM3 (glutathione S-transferase mu 3)
- HLA-B (major histocompatibility complex, class I, B)
- HOPX (HOP homeobox)
- IFI27 (interferon alpha inducible protein 27)
- IFI6 (interferon alpha inducible protein 6)
- IFITM1 (interferon induced transmembrane protein 1)
- IGFBP7 (insulin like growth factor binding protein 7)
- IL13RA2 (interleukin 13 receptor subunit alpha 2)
- ITM2C (integral membrane protein 2C)
- KRT17 (keratin 17)
- KYNU (kynureninase)
- NRIP1 (nuclear receptor interacting protein 1)
- PALLD (palladin, cytoskeletal associated protein)
- PECR (peroxisomal trans-2-enoyl-CoA reductase)
- PLS1 (plastin 1)
- RGCC (regulator of cell cycle)
- RNASET2 (ribonuclease T2)
- RPS4Y1 (ribosomal protein S4 Y-linked 1)
- SEL1L3 (SEL1L family member 3)
- SLC39A8 (solute carrier family 39 member 8)
- SLPI (secretory leukocyte peptidase inhibitor)
- SOX9 (SRY-box transcription factor 9)
- SPINK2 (serine peptidase inhibitor Kazal type 2)
- STK10 (serine/threonine kinase 10)
- TBX2 (T-box transcription factor 2)
- TMEM45A (transmembrane protein 45A)
- TSPAN4 (tetraspanin 4)
- TSPAN8 (tetraspanin 8)

Down-regulated or lower (38):
RGS2, CITED2, DPYSL3, SLC2A3, SGCE, KIF20A, TCF4, EFEMP1, OLFML3, RTN1, DDX17, HLA-DQA1, PEG10, EIF5, CX3CR1, PEG3, PTGS2, BTG2, SLC38A1, IGFBP5, APOD, TOP2A, NQO1, GALNT10, IGFBP6,
RAB31, NIBAN1, CCNF, CHI3L1, PTX3, TFF1, BASP1, DPYSL2, IGF1R, RHOBTB3, SERPINA1, H2AX, LMNB1
